Organism: Homo sapiens
Source: Harmonizome dataset LINCS L1000 CMAP Signatures of Differentially Expressed Genes for Small Molecules
Set type: small molecule perturbation
Association: gene-small molecule associations by differential expression of gene following small molecule perturbation
Measurement: gene expression by L1000 assay

Increased expression (53):
- 1060P11.3
- ACAT2 (acetyl-CoA acetyltransferase 2)
- AGR2 (anterior gradient 2, protein disulphide isomerase family member)
- AKR1B10 (aldo-keto reductase family 1 member B10)
- AKR1C1 (aldo-keto reductase family 1 member C1)
- ALDH1A1 (aldehyde dehydrogenase 1 family member A1)
- CEACAM6 (CEA cell adhesion molecule 6)
- CEMIP (cell migration inducing hyaluronidase 1)
- CST1 (cystatin SN)
- CST4 (cystatin S)
- CXCL5 (C-X-C motif chemokine ligand 5)
- CYP1B1 (cytochrome P450 family 1 subfamily B member 1)
- CYP51A1 (cytochrome P450 family 51 subfamily A member 1)
- DHCR24 (24-dehydrocholesterol reductase)
- DHCR7 (7-dehydrocholesterol reductase)
- FABP4 (fatty acid binding protein 4)
- FADS1 (fatty acid desaturase 1)
- FADS2 (fatty acid desaturase 2)
- FBXL12 (F-box and leucine rich repeat protein 12)
- FDPS (farnesyl diphosphate synthase)
- GPX2 (glutathione peroxidase 2)
- GREM1 (gremlin 1, DAN family BMP antagonist)
- HMGCR (3-hydroxy-3-methylglutaryl-CoA reductase)
- HMGCS1 (3-hydroxy-3-methylglutaryl-CoA synthase 1)
- HMOX1 (heme oxygenase 1)
- IDI1 (isopentenyl-diphosphate delta isomerase 1)
- INSIG1 (insulin induced gene 1)
- KRT81 (keratin 81)
- LDLR (low density lipoprotein receptor)
- LMCD1 (LIM and cysteine rich domains 1)
- LSS (lanosterol synthase)
- MALL (mal, T cell differentiation protein like)
- MSMO1 (methylsterol monooxygenase 1)
- MTCL1 (microtubule crosslinking factor 1)
- NEBL (nebulette)
- NUCB2 (nucleobindin 2)
- RPL37A (ribosomal protein L37a)
- S100P (S100 calcium binding protein P)
- SAMD4A (sterile alpha motif domain containing 4A)
- SC5D (sterol-C5-desaturase)
- SCD (stearoyl-CoA desaturase)
- SCGB2A1 (secretoglobin family 2A member 1)
- SFN (stratifin)
- SLC2A6 (solute carrier family 2 member 6)
- SLC7A11 (solute carrier family 7 member 11)
- SPARC (secreted protein acidic and cysteine rich)
- SQLE (squalene epoxidase)
- SWAP70 (switching B cell complex subunit SWAP70)
- TMEM41B (transmembrane protein 41B)
- TRIM2 (tripartite motif containing 2)
- VAMP1 (vesicle associated membrane protein 1)
- VIM (vimentin)
- ZBTB18 (zinc finger and BTB domain containing 18)

Decreased expression (13):
- C1QB (complement C1q B chain)
- EPHA3 (EPH receptor A3)
- F2R (coagulation factor II thrombin receptor)
- FAM3C (FAM3 metabolism regulating signaling molecule C)
- GADD45B (growth arrest and DNA damage inducible beta)
- MCOLN1 (mucolipin TRP cation channel 1)
- MT1E (metallothionein 1E)
- MT1X (metallothionein 1X)
- MT2A (metallothionein 2A)
- NETO2 (neuropilin and tolloid like 2)
- ODC1 (ornithine decarboxylase 1)
- PPP2R5E (protein phosphatase 2 regulatory subunit B'epsilon)
- PSMD2 (proteasome 26S subunit ubiquitin receptor, non-ATPase 2)

Gene set: BRD-K31843556_-666_MCF7_24.0_h_10.0_um
